Silenced gene: ZNF419
Species: Homo sapiens
Database: CM4AI KOLF21J CRISPRi Gene Perturbation Atlas, Harmonizome

Up-regulated genes (209):
A2M, ABCG8, ACBD4, ACKR1, ADAD2, ADAMTS8, ALMS1, ALPG, AMHR2, ANKS4B, APOBEC3G, AQP9, ARAF, ARMS2, ATP4B, B3GALT1, B3GNT3, BAIAP3, BMP5, BPIFB1, BSND, C11orf16, C19orf44, C1orf232, C3orf80,
C9orf57, C9orf72, CA6, CAPN14, CARD16, CARNS1, CATSPERT, CCDC136, CCDC87, CCL25, CCL3L3, CCT3, CD300LG, CD36, CD8A, CDK5R1, CFAP157, CFAP99, CGB7, CHST5, CIMAP2, COL20A1, COL4A6, COX6A2, COX8C,
CPNE9, CRYBB2, CT55, CXCL17, CYGB, CYLC2, CYP2E1, DEFB107B, DLX2, DYNAP, DYNLRB2, ERLN, ERMN, ERN2, EXOC3L1, FADS6, FAM81B, FAM90A12, FBXL2, FBXO39, FBXO47, FITM1, FOXR1, FPR3, GALNT15,
GATA2, GNGT1, GOLGA8R, GPR20, GPR26, GRM7, H3-7, HECTD4, HTR1F, IP6K3, IRX4, ITGAM, ITGB3, KCNH3, KCNK4, KCNK9, KIF18B, LAMC2, LHFPL7, LIPH, LOC124903372, LRRC4, LRRC73, LRRC8D, LSP1,
LTA, LTB4R2, LY6H, LYZL4, MEIOB, MILR1, MON2, MPIG6B, MRPL46, MRPL51, MS4A4A, MSC, MSTN, MUC5B, MYO19, MYOT, NAA20, NAB2, NCF4, NCR2, NDNF, NOL8, NOTUM, NRROS, NUDT18,
NUPR1, OR10R2, OR51I2, OR51M1, OR52A5, OR56A3, OSGIN1, OSR2, P2RY2, PAFAH1B1, PATE1, PAX2, PGAM1, PHOSPHO1, PIH1D2, PLA2G1B, PLA2G5, PLVAP, POTEI, PRDM12, PRM1, PRSS22, PRSS57, PSME3, PTPRJ,
RBM24, RBMXL2, RGS8, RPL34, RSPH4A, SACK1F, SCRT1, SFRP1, SHBG, SHISA3, SIGLEC15, SLC14A1, SLC39A2, SLC44A2, SLC51B, SLC7A4, SLCO2A1, SP8, SPAAR, SPACDR, SPATA31E1, SPDYE9, SPI1, SPINT3, SSX3,
STX11, SVIL, SYNE3, TAS2R1, TAS2R13, TBCD, TBX21, TCIRG1, TERB1, TFAP2A, THSD1, TIAM1, TM4SF19, TMA7B, TMEM132E, TMEM41A, TNFRSF19, TRADD, TRHR, TRIM15, TSPAN13, UGT2B4, WEE2, ZBTB25, ZBTB37,
ZC2HC1B, ZFAND2A, ZFR2, ZNF143, ZNF285, ZNF705D, ZNF705G, ZNRD2, ZPBP
